Gene set: CPC009 A549 6H-BRD-K52800308-10.0
Species: Homo sapiens
Database: Enrichr library LINCS L1000 Chem Pert
Set type: genes differentially expressed after treatment with a drug or compound
Resource: https://clue.io/

Up-regulated or higher (46):
CD84, ACOT9, ACAA2, BUB1, CALM1, NR2F6, ERG28, ABCC6, BRCA2, AGPAT2, SKIC2, CSNK1A1, HTR5A, ST3GAL6, UGDH, APOC4, ATF4, EPS8, CIB2, SMARCD2, CASKIN2, HEMK1, GAR1, MYLK, DENR,
GYG2, PMPCA, COPZ2, PMP22, IMPG1, BABAM2, NPBWR2, HLF, GRM1, PNLIPRP2, KRAS, ITGB3, ARPC2, ADAM23, HNRNPH2, ASGR2, RARB, HDLBP, HLTF, HRH3, FN1

Down-regulated or lower (63):
ABCC6, ABCC8, ADRA1A, ANK1, APMAP, APRT, AQP7, ARHGAP35, ARPC5, BTBD3, CCDC81, CD53, CD55, CDC14B, CDC42EP4, CDK1, CEND1, CHP2, CLIP1, COL2A1, COL4A3, CTNNA2, CYLD, DTNA, EDA2R,
EGFR, EIF3M, ELOC, EN1, ERAL1, ESRRA, FAM124B, FBXO9, FCMR, FGA, GABRR2, GAS8-AS1, GRID2, HAVCR1, HMOX1, ICAM1, IL16, ITSN1, KCND2, LINC00574, MBNL1, MCTP1, NFKBIE, NPR2, NR0B1,
NR0B2, PCMT1, PLPBP, PLXNA1, RFPL2, RFX1, SLC27A3, SLC3A2, SPDL1, TMEM132A, WASHC3, XK, ZNF10
